CPC014 HCC515 6H-BRD-U33728988-10.0
Homo sapiens, Enrichr library LINCS L1000 Chem Pert

Set type: genes differentially expressed after treatment with a drug or compound
Resource: https://clue.io/

Up-regulated or higher (74):
IFNA2 ELAC2 GCFC2 ZKSCAN5 RAD50 PRCP KLHL27 ABCA6 DMD PRLH ABCA5 APMAP KLHL26 AMDHD2 CUL5 KIR3DL1 PPP2R5D ATP2B3 FKBP4 DNMT1 NUP98 C11orf71 CHML TBC1D31 PPP1R17
CBLL1 HNF4G KLK2 DNAJC6 CACNG5 HNRNPA3 ATP6V0E2 PVR BLOC1S1 DDX23 NR2E3 EIF3M KIAA0753 CRHR1 CACNG4 ACOX3 TMEM230 SHTN1 ANAPC5 MTHFD2 CCDC59 AASS PTGDR GPER1 CHRDL1
B9D2 DECR2 EGFR CAPN10 NR0B1 PDE4DIP AP3D1 CDC14B DPT APOBR BAIAP2 FOXF1 BLNK CLN8 NR0B2 FSTL3 C1orf115 CD33 GNB5 H2BC8 CSHL1 ATXN2L CUL4B SORBS3

Down-regulated or lower (79):
HNRNPH2, KNL1, CYP1A2, ERC2-IT1, APOA1, NCR1, SEC22B, AKR1C1, GYG2, DYNLL1, DICER1, DNAJC28, PLSCR1, ECEL1, RETREG2, ZNF586, SCARB1, ITSN1, EPB41L1, FAM149B1, CLU, FRMD8, CYP2D6, NOLC1, C10orf95,
BAX, DTNB, GAS1, FKBP1A, AURKA, MELK, IGHM, SGF29, AOAH, IER3IP1, MTCL1, IPO13, ELAVL4, CPOX, ADCY9, IL27RA, NSUN6, INTS9, CYB5B, KDM5B, JMJD7, PHGDH, CORO1A, MICALL1, HSPH1,
CDK10, YME1L1, CAPNS1, DDX47, CCL18, CDC23, EPS8, MACF1, HFE, ARHGAP26, PMP22, PFKL, NPBWR2, NRG1, IFI44L, MTMR7, LHX1, TNIP1, CHEK2, ITGB3, TP53BP2, SMC3, MIA2, CACNA1I, NPHS2,
IGF2R, COL18A1, BBLN, FH
